CPC003 PC3 6H-tyrphostin b44 (-)-10.0
Homo sapiens, Enrichr library LINCS L1000 Chem Pert

Set type: genes differentially expressed after treatment with a drug or compound
Resource: https://clue.io/

Up-regulated or higher (14):
- ABCE1 (ATP binding cassette subfamily E member 1)
- ALDH9A1 (aldehyde dehydrogenase 9 family member A1)
- ALDOA (aldolase, fructose-bisphosphate A)
- ARL6IP1 (ARL6 interacting reticulophagy regulator 1)
- ASCC3 (activating signal cointegrator 1 complex subunit 3)
- BNC2 (basonuclin zinc finger protein 2)
- CCNF (cyclin F)
- CDC25B (cell division cycle 25B)
- CEP97 (centrosomal protein 97)
- CLEC1B (C-type lectin domain family 1 member B)
- GMFB (glia maturation factor beta)
- ICAM3 (intercellular adhesion molecule 3)
- LHX1 (LIM homeobox 1)
- TMT1A (thiol methyltransferase 1A)

Down-regulated or lower (30):
ZRSR2, APEH, CYP51A1, DMWD, POLR1HASP, CAST, ZNF839, ATP5MJ, ZNF93, ZZEF1, BCAR3, PKLR, REEP4, WSB2, ARIH1, EPOR, CLDN15, ATP9A, WNT7A, ZNF84, POLR2I, CUL4B, BMP10, NPEPL1, ZZZ3,
GATA3, ZP2, ZNRF4, PAX8, APBA1
